# NVP-BHG712_Panc 03.27

Organism: Homo sapiens
Source: Harmonizome dataset Tahoe Therapeutics Tahoe 100M Perturbation Atlas
Set type: drug perturbation
Association: gene-drug perturbation associations by differential expression of gene following drug perturbation
Measurement: gene expression by RNA-seq

NVP-BHG712 perturbation in Panc 03.27 cell line (Tahoe Therapeutics)

Increased expression (100):
ACTG1, HSP90AB1, RPS3, HSP90AA1, LAMB3, RNF213, RPL35A, RPS12, INTS6, EEF2, PLEC, SMAD3, RPL37A, NDRG1, RACK1, ANXA2, ABTB2, SVIL, MYH9, HLA-B, LOC112694756, KRT7, DSPP, HNRNPH1, RPS17,
RPS8, RPL23, LPP, AFDN, ZSWIM6, RPL37, KTN1, B2M, RPS13, VEGFA, MUC16, BACE2, DDX5, SQSTM1, HIVEP2, RPS19, RPL31, KRT19, FN1, CD44, AGAP1, MACF1, MAP4K4, FLNA, HNRNPA2B1,
ITGA2, LRRFIP1, RPS6, RPL36, TPI1, MYO5B, HSPA8, HNRNPA1, MCL1, IFI27, POTEF, ITGA3, INPP4B, SEPTIN9, RPS27A, FTL, HDAC9, LDHA, TPT1, RPL12, APLP2, MX1, CALM1, MAML2, SPTBN1,
NAV2, SRRM2, RPL13A, SH3KBP1, RPL34, TRIO, EGFR, RPL27, AKAP13, DST, TPM3, RAD51B, SAMD4A, IGF2BP2, IGFBP3, EIF4H, NACA, RPS4X, PPP1R15A, FLNB, SET, GBE1, PCBP2, MPRIP, SYNE2

Decreased expression (100):
- GAPDH (glyceraldehyde-3-phosphate dehydrogenase)
- LAMA4 (laminin subunit alpha 4)
- PTMA (prothymosin alpha)
- EPS8 (EGFR pathway substrate 8, signaling adaptor)
- HSPA5 (heat shock protein family A (Hsp70) member 5)
- GPRC5A (G protein-coupled receptor class C group 5 member A)
- HSP90B1 (heat shock protein 90 beta family member 1)
- TM4SF1 (transmembrane 4 L six family member 1)
- SMC4 (structural maintenance of chromosomes 4)
- FAM3C (FAM3 metabolism regulating signaling molecule C)
- ECT2 (epithelial cell transforming 2)
- HIF1A (hypoxia inducible factor 1 subunit alpha)
- KDM3A (lysine demethylase 3A)
- CD2AP (CD2 associated protein)
- ANLN (anillin, actin binding protein)
- LY6E (lymphocyte antigen 6 family member E)
- NPEPPS (aminopeptidase puromycin sensitive)
- DIAPH3 (diaphanous related formin 3)
- OSBPL3 (oxysterol binding protein like 3)
- TMEM123 (transmembrane protein 123)
- RBM39 (RNA binding motif protein 39)
- FUT8 (fucosyltransferase 8)
- TAF1D (TATA-box binding protein associated factor, RNA polymerase I subunit D)
- RPS15 (ribosomal protein S15)
- B4GALT5 (beta-1,4-galactosyltransferase 5)
- RAD21 (RAD21 cohesin complex component)
- DLG1 (discs large MAGUK scaffold protein 1)
- PLAT (plasminogen activator, tissue type)
- NAMPT (nicotinamide phosphoribosyltransferase)
- SMURF2 (SMAD specific E3 ubiquitin protein ligase 2)
- PIK3C2A (phosphatidylinositol-4-phosphate 3-kinase catalytic subunit type 2 alpha)
- MIS18BP1 (MIS18 binding protein 1)
- S100A10 (S100 calcium binding protein A10)
- MKI67 (marker of proliferation Ki-67)
- H1-0 (H1.0 linker histone)
- UGCG (UDP-glucose ceramide glucosyltransferase)
- TOP2A (DNA topoisomerase II alpha)
- PHLDB2 (pleckstrin homology like domain family B member 2)
- ITCH (itchy E3 ubiquitin protein ligase)
- ZFAND3 (zinc finger AN1-type containing 3)
- CANX (calnexin)
- KRT17 (keratin 17)
- CALM2 (calmodulin 2)
- CCNL1 (cyclin L1)
- MYO6 (myosin VI)
- SENP5 (SUMO specific peptidase 5)
- NEK7 (NIMA related kinase 7)
- RLF (RLF zinc finger)
- GOLGA4 (golgin A4)
- RPS24 (ribosomal protein S24)
- NCEH1 (neutral cholesterol ester hydrolase 1)
- EMP1 (epithelial membrane protein 1)
- ARHGAP29 (Rho GTPase activating protein 29)
- TNFRSF21 (TNF receptor superfamily member 21)
- TOP1 (DNA topoisomerase I)
- OSMR (oncostatin M receptor)
- COPB1 (coat protein complex I subunit beta 1)
- RIOK3 (RIO kinase 3)
- TRPC4AP (transient receptor potential cation channel subfamily C member 4 associated protein)
- TM9SF3 (transmembrane 9 superfamily member 3)
- DLC1 (DLC1 Rho GTPase activating protein)
- SPAG9 (sperm associated antigen 9)
- TXNRD1 (thioredoxin reductase 1)
- KRT8 (keratin 8)
- NF1 (neurofibromin 1)
- AP3B1 (adaptor related protein complex 3 subunit beta 1)
- HMGB2 (high mobility group box 2)
- PARD6B (par-6 family cell polarity regulator beta)
- ETNK1 (ethanolamine kinase 1)
- ERRFI1 (ERBB receptor feedback inhibitor 1)
- UBE2H (ubiquitin conjugating enzyme E2 H)
- SLC25A36 (solute carrier family 25 member 36)
- ANKRD28 (ankyrin repeat domain 28)
- PTBP3 (polypyrimidine tract binding protein 3)
- PPP2CA (protein phosphatase 2 catalytic subunit alpha)
- ARL6IP1 (ARL6 interacting reticulophagy regulator 1)
- CENPE (centromere protein E)
- ATP13A3 (ATPase 13A3)
- LCORL (ligand dependent nuclear receptor corepressor like)
- PAN3 (poly(A) specific ribonuclease subunit PAN3)
- MAP3K2 (mitogen-activated protein kinase kinase kinase 2)
- EHF (ETS homologous factor)
- MARCHF6 (membrane associated ring-CH-type finger 6)
- SENP6 (SUMO specific peptidase 6)
- ADGRF1 (adhesion G protein-coupled receptor F1)
- JMJD1C (jumonji domain containing 1C)
- TFDP2 (transcription factor Dp-2)
- LMAN1 (lectin, mannose binding 1)
- BZW1 (basic leucine zipper and W2 domains 1)
- TSC22D2 (TSC22 domain family member 2)
- PSME4 (proteasome activator subunit 4)
- ARID4B (AT-rich interaction domain 4B)
- IRF2BP2 (interferon regulatory factor 2 binding protein 2)
- EREG (epiregulin)
- TFG (trafficking from ER to golgi regulator)
- NDFIP1 (Nedd4 family interacting protein 1)
- GOLT1B (golgi transport 1B)
- RHEB (Ras homolog, mTORC1 binding)
- ELL2 (elongation factor for RNA polymerase II 2)
- WWC1 (WW and C2 domain containing 1)
